Gene list: Pasireotide (acetate)_A-427
Species: Homo sapiens
Database: Harmonizome dataset Tahoe Therapeutics Tahoe 100M Perturbation Atlas
Description: Pasireotide (acetate) perturbation in A-427 cell line (Tahoe Therapeutics)
Set type: drug perturbation
Association: gene-drug perturbation associations by differential expression of gene following drug perturbation
Measurement: gene expression by RNA-seq

Increased expression (100):
- RPS6 (ribosomal protein S6)
- DST (dystonin)
- YBX1 (Y-box binding protein 1)
- RPS12 (ribosomal protein S12)
- YBX3 (Y-box binding protein 3)
- AREG (amphiregulin)
- CENPF (centromere protein F)
- MARCHF4 (membrane associated ring-CH-type finger 4)
- EEF1A1 (eukaryotic translation elongation factor 1 alpha 1)
- RPS19 (ribosomal protein S19)
- ANKRD12 (ankyrin repeat domain 12)
- TMSB10 (thymosin beta 10)
- TPM3 (tropomyosin 3)
- EEF1G (eukaryotic translation elongation factor 1 gamma)
- NPM1 (nucleophosmin 1)
- RPS2 (ribosomal protein S2)
- MKI67 (marker of proliferation Ki-67)
- EIF3A (eukaryotic translation initiation factor 3 subunit A)
- RPS8 (ribosomal protein S8)
- RPL37A (ribosomal protein L37a)
- RPL3 (ribosomal protein L3)
- TPI1 (triosephosphate isomerase 1)
- RTN4 (reticulon 4)
- PCM1 (pericentriolar material 1)
- CRIM1 (cysteine rich transmembrane BMP regulator 1)
- RPLP2 (ribosomal protein lateral stalk subunit P2)
- ZNF638 (zinc finger protein 638)
- SFPQ (splicing factor proline and glutamine rich)
- PRKCI (protein kinase C iota)
- SLC2A3 (solute carrier family 2 member 3)
- CALM2 (calmodulin 2)
- AKAP12 (A-kinase anchoring protein 12)
- CHD1 (chromodomain helicase DNA binding protein 1)
- PRRC2C (proline rich coiled-coil 2C)
- RPS21 (ribosomal protein S21)
- TRIO (trio Rho guanine nucleotide exchange factor)
- CNRIP1 (cannabinoid receptor interacting protein 1)
- TENM3 (teneurin transmembrane protein 3)
- RPL8 (ribosomal protein L8)
- HSP90AB1 (heat shock protein 90 alpha family class B member 1)
- CCDC88A (coiled-coil and HOOK domain protein 88A)
- RPS3 (ribosomal protein S3)
- EIF4B (eukaryotic translation initiation factor 4B)
- VMP1 (vacuole membrane protein 1)
- RPL36 (ribosomal protein L36)
- KLC1 (kinesin light chain 1)
- NFAT5 (nuclear factor of activated T cells 5)
- LUC7L3 (LUC7 like 3 pre-mRNA splicing factor)
- PIK3CA (phosphatidylinositol-4,5-bisphosphate 3-kinase catalytic subunit alpha)
- EZR (ezrin)
- ATP11A (ATPase phospholipid transporting 11A)
- RPL12 (ribosomal protein L12)
- TOP2A (DNA topoisomerase II alpha)
- HIVEP2 (HIVEP zinc finger 2)
- SON (SON DNA and RNA binding protein)
- CEP70 (centrosomal protein 70)
- HNRNPA2B1 (heterogeneous nuclear ribonucleoprotein A2/B1)
- TAX1BP1 (Tax1 binding protein 1)
- HSPA9 (heat shock protein family A (Hsp70) member 9)
- ZBTB20 (zinc finger and BTB domain containing 20)
- FTL (ferritin light chain)
- RSF1 (remodeling and spacing factor 1)
- PFN1 (profilin 1)
- EIF4G1 (eukaryotic translation initiation factor 4 gamma 1)
- OGA (O-GlcNAcase)
- GATAD2B (GATA zinc finger domain containing 2B)
- BRD2 (bromodomain containing 2)
- KPNA4 (karyopherin subunit alpha 4)
- SFTPA2 (surfactant protein A2)
- MCL1 (MCL1 apoptosis regulator, BCL2 family member)
- HERC4 (HECT and RLD domain containing E3 ubiquitin protein ligase 4)
- SRRM1 (serine and arginine repetitive matrix 1)
- RPL19 (ribosomal protein L19)
- NIPBL (NIPBL cohesin loading factor)
- RIMKLB (ribosomal modification protein rimK like family member B)
- APLP2 (amyloid beta precursor like protein 2)
- TTC3 (tetratricopeptide repeat domain 3)
- FXR1 (FMR1 autosomal homolog 1)
- ERBIN (erbb2 interacting protein)
- GOLGA4 (golgin A4)
- BCLAF1 (BCL2 associated transcription factor 1)
- DCBLD2 (discoidin, CUB and LCCL domain containing 2)
- RPS27A (ribosomal protein S27a)
- UBR5 (ubiquitin protein ligase E3 component n-recognin 5)
- TPX2 (TPX2 microtubule nucleation factor)
- CKAP5 (cytoskeleton associated protein 5)
- PLEKHA5 (pleckstrin homology domain containing A5)
- NUCKS1 (nuclear casein kinase and cyclin dependent kinase substrate 1)
- MYH9 (myosin heavy chain 9)
- ASPM (assembly factor for spindle microtubules)
- POLR2B (RNA polymerase II subunit B)
- DOCK5 (dedicator of cytokinesis 5)
- PSMA7 (proteasome 20S subunit alpha 7)
- BOD1L1 (biorientation of chromosomes in cell division 1 like 1)
- RPS23 (ribosomal protein S23)
- CENPE (centromere protein E)
- FBXO11 (F-box protein 11)
- MED13L (mediator complex subunit 13L)
- LRP6 (LDL receptor related protein 6)
- ADAM17 (ADAM metallopeptidase domain 17)

Decreased expression (100):
GAPDH PDE4D SEMA3A HMGA2 SERPINB2 ACTG1 NHSL1 HSP90AA1 EHBP1 ERRFI1 SCD ROBO2 HSPA5 PITPNC1 RAB7A ERO1A KPNB1 GNB1 IFIH1 CLDN1 VIM CUBN MDM2 STARD4 VTI1A
ZNF804A NABP1 TFPI HSPD1 MMP12 HSP90B1 LRRTM4 R3HDM2 CANX TMEM123 EGR1 CXADR BCHE ADGRG6 RPS24 TPM4 KRR1 CDH12 L3MBTL4 IMMP2L SPDYA LRPPRC TM4SF1 ENO1 S100A6
RPLP0 SLC7A11 ADIPOR2 RIMS2 LMO7 DTNA RASAL2 MYL12B CSMD3 TUBB USP34 OLR1 LDHA TUBA1B VDAC1 FAM110C ERC1 PDIA3 HNRNPD ARF1 HNRNPK PPP1CC HNRNPAB KSR2 ITGBL1
TBL1XR1 SUPT3H MACF1 BABAM2 HLCS GASK1B SYT1 TYMS CUX1 CCND1 CCDC47 PPM1G TNFRSF10B UBE2B INTS6 ARPC5 SRP72 BLTP2 LOC112694756 TAS2R14 GLIPR1 ACTR2 ZNF217 LMAN1 EIF4G3
